Set: AA-17-RC87_10uM
Species: Homo sapiens
Database: Harmonizome dataset NIBR DRUG-seq U2OS MoA Box Gene Expression Profiles
Description: Dose=10uM, n-[2-(n,n-Dimethylamino)methyl-6-tetralinyl]-(4'-methoxybiphenyl-4-yl)carboxamide, MCHR1 antagonist targeting MCHR1 (Novartis, 9844702)
Link: https://pubchem.ncbi.nlm.nih.gov/compound/9844702
Set type: drug perturbation
Association: gene-drug perturbation associations by differential expression of gene following drug perturbation
Measurement: gene expression by RNA-seq

Increased expression (20):
- SCD (stearoyl-CoA desaturase)
- RPL37 (ribosomal protein L37)
- DHCR7 (7-dehydrocholesterol reductase)
- PPIC (peptidylprolyl isomerase C)
- RPS28 (ribosomal protein S28)
- SH3D19 (SH3 domain containing 19)
- SOAT2 (sterol O-acyltransferase 2)
- FDPS (farnesyl diphosphate synthase)
- FDFT1 (farnesyl-diphosphate farnesyltransferase 1)
- RPS18 (ribosomal protein S18)
- MVD (mevalonate diphosphate decarboxylase)
- ALDOC (aldolase, fructose-bisphosphate C)
- TMEM97 (transmembrane protein 97)
- RPS16 (ribosomal protein S16)
- FADS2 (fatty acid desaturase 2)
- ECH1 (enoyl-CoA hydratase 1)
- LMBR1 (limb development membrane protein 1)
- DAD1 (defender against cell death 1)
- NLRP4 (NLR family pyrin domain containing 4)
- MYL6 (myosin light chain 6)

Decreased expression (4):
TPM1 STMN1 HSP90AB1 C1QTNF12
